4Su-Seq Ev Prl3 Expressing GSE127855 1
Homo sapiens, Enrichr library RNAseq Automatic GEO Signatures Human

Study: GSE127855
Set type: genes differentially expressed between conditions of a GEO RNA-seq study

Up-regulated or higher (250):
ABRAXAS1, AC002543.2, AC006116.20, AC008072.1, AC012513.4, AC024560.3, AC104389.31, ACOT11, ADAMTSL1, ADCY2, ADGRD1, AJAP1, AL365181.1, ALG11, ALPK2, ANKRD30A, ANXA13, AP005901.1, AP4S1, APOL4, ARHGAP28, ASPA, ATCAY, ATP10B, ATXN3,
ATXN7, BEAN1, BICDL1, BNC2, C15orf40, C4orf36, C5AR2, CA5A, CACNA1A, CAND2, CCDC125, CCDC30, CCNYL2, CFAP221, CFAP251, CFAP92, CH17-472G23.2, CNGB1, CNTF, COL28A1, COL5A1, CPEB3, CRX, CTCFL, CTD-2554C21.2,
CUZD1, CXCL8, CYB5R5, DCLRE1C, DIPK2B, DLGAP1, DNAH11, DUSP10, E2F8, EFCAB5, EGR3, EPB41L3, ERVFRD-1, ERVW-1, ESM1, ETF1P2, F2RL3, FAM181B, FAT3, FBXL7, FGF13, FLI1, FRAS1, FTLP8, FYB2,
GADL1, GALR1, GCNT7, GLB1L3, GLIPR1, GLRA1, GRIN3A, GSTO2, GTF2IP7, HAAO, HACD4, HBG2, HDAC9, HIF3A, HLF, HNRNPA3P9, HOXB6, HTRA4, IGFL4, IGHVII-30-43, IGSF6, IKZF3, IL24, ISL1, ITGA11,
ITK, ITPRID1, KBTBD8, KCNA7, KCNB1, KCNC4, KCNK6, KCNS1, KLF8, KLHL33, KLRD1, KRT18P31, LRAT, LRRK1, MAB21L1, MAGEB10, MAPT, MCTP1, MCTP2, MEIOC, MFSD2B, MID1, MMAA, MTUS2, MYH11,
MYL6BP1, NANOG, NBPF10, NBPF14, NBPF19, NBPF20, NBPF26, NBPF9, NCF2, NEDD4L, NFKBIZ, NLRP2, NLRP3, NRXN3, OCLN, OLA1P3, OPRD1, OPRM1, OR51A10P, OR51B6, OR51I1, OR51I2, OR51J1, OR51K1P, OR51Q1,
OR52D1, ORC6, PALMD, PDE6A, PDE6C, PGM5P2, PINLYP, PKD1L2, PLCXD2, POLR2J2, POLR2J3, PPARA, PRDM7, PSMD10P1, PTGIS, PTP4A3, PTPRB, PTPRD, RARB, RASGRP3, RBKS, RHEX, ROCK1P1, RP11-263F14.3, RP11-307A17.2,
RP11-366I13.3, RP11-385D13.1, RP11-397P13.6, RP11-454F8.2, RP11-456P18.2, RP11-504P24.3, RP11-52B19.10, RP11-615J4.4, RP11-635N19.2, RP11-646I6.3, RP11-745A24.1, RP11-762H8.2, RP5-1041C10.3, RP5-1198O20.5, RPL29P14, RPL7AP65, RPS6KA5, RREB1, S1PR1, SACK1F, SAG, SEMA5A, SEPTIN14P12, SIM2, SLC22A13,
SLC22A20P, SLC2A14, SLC2A5, SLC35E3, SLC52A1, SLC7A14, SLIT2, SPDYE10, SPTB, SSTR2, ST6GALNAC2, TCF4, TEX35, TMEM163, TMEM192, TMEM213, TMEM45B, TNRC18P1, TOGARAM2, TPH2, TPTE2P2, TRAF3IP3, TRIM59, TUBB1, TUBB8P1,
UNC13C, UNC80, VCX3B, VEPH1, WFDC1, YOD1, YRDCP2, ZBED2, ZBTB8B, ZEB2, ZFPM2, ZNF217, ZNF426, ZNF430, ZNF431, ZNF445, ZNF506, ZNF542P, ZNF549, ZNF561, ZNF608, ZNF626, ZNF665, ZNF667, ZNF675

Down-regulated or lower (250):
RTCB, BUD31, KLHDC3, SNRPD2, GTF2IP4, MTCH2, ECHS1, HGH1, UBE2L6, RPS11, SERPINA3, TPI1, RPL9P8, CCT7, HSPB1, PRELID1, CD151, IFI30, SNRPC, BACC1, RPL19, UBL7, UQCRH, MLF2, OS9,
HLA-DRB4, CADM4, NDUFB10, POLR2G, GSTM1, CCNB1, XRCC6, VAT1, MYG1, NDUFB11, COX8A, EEF1G, HAX1, ARL2, COPE, GRK2, C11orf98, DCTPP1, PSMB4, PFDN5, PGAP6, PPP1R14B, HLA-DRA, ARPC3, MCRIP1,
AP2S1, NME2, HLA-B, FARSA, HLA-DPA1, RPL10A, LAPTM4B, MTRNR2L8, UBL5, NDUFA13, NDN, COL6A1, ACADVL, NHP2, ITM2C, NSMF, COX5B, NDUFS5, CAPS, RPL8, RPS18, AKR1C2, RPN1, UBA52, PSMB5,
TMSB10, PRDX1, TUBB2B, CUTA, CTAG1A, GANAB, SELENOH, PRDX2, P4HB, CAPNS1, CTSF, RPL4, AC012314.2, CYBA, HSD17B10, MRPL51, USP11, NDUFA12, UQCRC1, B4GALNT4, SACK1A, TUBA1A, FKBP8, SRP14, HINT1,
PEBP1, TIMP1, PPIA, EBPL, SHMT2, GIPC1, NRBP1, GTSF1, POLR2L, PSAP, POLR2J, MDK, MAF1, BANF1, FTL, IDH3B, COX6B1, AC012314.3, TXN, RAB1B, STUB1, NME1, AC012314.4, RAB34, TUFM,
GNB2, CDK5, TMEM141, TUBB6, PSME1, AC012314.1, DCXR, PPIB, AC012314.5, GLUD1, ATP5F1A, RPS27, S100A11, PHB1, PCBP4, PSMB8, MSRB1, HLA-DRB1, SCAMP3, FAM89B, ATP5F1B, LRP3, IGFBP6, NPC2, QARS,
DVL1, RPL13A, PGK1, NQO1, IGFBP3, PRMT5, GSS, RAB5C, OST4, FAU, FIBP, PAFAH1B3, PLP2, DAD1, TSR3, GPX4, COX6A1, TMEM147, PFN1, EDF1, RPS15, COX7A2, COPZ1, ENO1, CIB1,
HSPBP1, POMP, EEF1B2, AP2M1, LSM4, CCT3, CITED4, LAMTOR4, SLC25A39, AP1S1, RPS16, ILF2, PSENEN, C19orf53, AC012314.6, RP11-343C2.11, RPL24, ATP5MG, RPL21, RHOA, EMP3, TOMM6, BEX3, TLE5, RPS3A,
STOML2, SAE1, PHB2, MRPS24, ESYT1, SENP3, PKN1, GRINA, RPL35, EIF6, GSTP1, GABARAP, S100A4, MAGEA4, ACAA2, ASNS, GSDMD, GET3, SNRPN, TRIP6, RPS10, RPS23, CAPG, PRDX5, TIMM17B,
PSMB3, ECH1, COA3, ERGIC3, GAPDH, IFITM3, PAGE5, PYCR1, WARS1, ZNRD2, CSTB, MRPS34, BSG, COL9A3, ATP6V1F, WDR45, HLA-C, NR2F6, COX7C, NDUFA8, ARF5, CDK4, TRMT112, CLIC1, RPS14
